# BRD-K59317601_INK-128_A549_24_h_0.04_um

Organism: Homo sapiens
Source: Harmonizome dataset LINCS L1000 CMAP Signatures of Differentially Expressed Genes for Small Molecules
Set type: small molecule perturbation
Association: gene-small molecule associations by differential expression of gene following small molecule perturbation
Measurement: gene expression by L1000 assay

Increased expression (24):
- ABCC3 (ATP binding cassette subfamily C member 3)
- CAMK2N1 (calcium/calmodulin dependent protein kinase II inhibitor 1)
- CHGB (chromogranin B)
- DKK3 (dickkopf Wnt signaling pathway inhibitor 3)
- DST (dystonin)
- DUSP10 (dual specificity phosphatase 10)
- EGFR (epidermal growth factor receptor)
- GALC (galactosylceramidase)
- GRIA2 (glutamate ionotropic receptor AMPA type subunit 2)
- IRS1 (insulin receptor substrate 1)
- LAMC2 (laminin subunit gamma 2)
- LGALS3BP (galectin 3 binding protein)
- MET (MET proto-oncogene, receptor tyrosine kinase)
- NEDD9 (neural precursor cell expressed, developmentally down-regulated 9)
- NPIPB3 (nuclear pore complex interacting protein family member B3)
- NR1D2 (nuclear receptor subfamily 1 group D member 2)
- PAM (peptidylglycine alpha-amidating monooxygenase)
- PLCB4 (phospholipase C beta 4)
- PLPP2 (phospholipid phosphatase 2)
- PPL (periplakin)
- RAB40B (RAB40B, member RAS oncogene family)
- TGFBR2 (transforming growth factor beta receptor 2)
- TNFAIP2 (TNF alpha induced protein 2)
- TPP1 (tripeptidyl peptidase 1)

Decreased expression (21):
- PSPH (phosphoserine phosphatase)
- DDIT4 (DNA damage inducible transcript 4)
- HAT1 (histone acetyltransferase 1)
- IGL (immunoglobulin lambda locus)
- PDGFRA (platelet derived growth factor receptor alpha)
- KRT19 (keratin 19)
- KIF20A (kinesin family member 20A)
- LMNB1 (lamin B1)
- AURKA (aurora kinase A)
- RFC5 (replication factor C subunit 5)
- S100A9 (S100 calcium binding protein A9)
- EMP3 (epithelial membrane protein 3 (MAM blood group))
- HMGB2 (high mobility group box 2)
- CDC20 (cell division cycle 20)
- ASNS (asparagine synthetase (glutamine-hydrolyzing))
- 1060P11.3
- MGP (matrix Gla protein)
- GINS1 (GINS complex subunit 1)
- TPSAB1 (tryptase alpha/beta 1)
- STEAP1 (STEAP family member 1)
- AK4 (adenylate kinase 4)
